LJP009 A375 24H-PD-0325901-0.37
Homo sapiens, Enrichr library LINCS L1000 Chem Pert

Set type: genes differentially expressed after treatment with a drug or compound
Resource: https://clue.io/

Up-regulated or higher (141):
ITGB2, VAT1, MYLK, EGFL6, ELP1, YPEL5, BEX4, CCDC92, TRIB2, VWA5A, BHLHE41, GABARAP, CYBA, MEF2C, PDGFC, HCFC1R1, MS4A4A, CFI, MEIS1, MXI1, CXADR, PIR, C1S, PTN, DIRAS3,
SERPINB9, COL1A1, FADS1, CFB, SCAND1, GGA1, R3HDM2, MATN2, ABLIM1, MTMR11, GOLGA8B, RNASE1, DUSP1, NME3, MINDY1, HOOK2, SOCS2, NIPSNAP1, CIRBP, PDZK1IP1, WDTC1, H2AC6, EFNA1, SSPN, ITPRID2,
TAF10, FOXO4, CDH11, GJA1, NUPR1, XIST, SLC67A1, ERBB3, GSTA4, DHRS1, MVP, ERBB2, FCGBP, SULT1A1, SHTN1, DALRD3, SLC6A8, AHNAK, MSL1, VCL, QPCT, EML3, SPON1, IFITM1, TAX1BP3,
MXRA5, MARCKSL1, ZW10, OSR2, LTBP3, DECR1, DDX60, BEX1, ANXA4, NCK2, NSG1, LMBRD1, COL11A1, H2BC12L, TUBA1A, LCN2, CCNG2, HIGD2A, BZW2, CRYAB, CLCN3, SFXN3, H1-2, BBLN, TM7SF2,
ENO2, ATP1B1, PRAF2, H2BC5, KRT19, COPS7A, ORAI3, PLSCR3, SHC1, TMT1A, RARRES1, AHNAK2, ID4, PDLIM4, H2BC12, TST, JUND, TSPAN31, IRF9, F13A1, C1R, SCCPDH, SOX4, FKBP1B, PYGL,
GAS1, H1-10, SEMA3B, SELENOP, PBXIP1, NFKBIA, TPP1, ATF3, S100A4, RETREG1, ADD3, ROBO1, C1RL, ST6GALNAC2, C11orf71, HS2ST1

Down-regulated or lower (128):
- ADAM9 (ADAM metallopeptidase domain 9)
- AK4 (adenylate kinase 4)
- AKAP1 (A-kinase anchoring protein 1)
- ALDH1A3 (aldehyde dehydrogenase 1 family member A3)
- AQP3 (aquaporin 3 (Gill blood group))
- AUTS2 (activator of transcription and developmental regulator AUTS2)
- BIRC5 (baculoviral IAP repeat containing 5)
- CACYBP (calcyclin binding protein)
- CCL19 (C-C motif chemokine ligand 19)
- CCNA2 (cyclin A2)
- CCND1 (cyclin D1)
- CCNE2 (cyclin E2)
- CCNF (cyclin F)
- CD24 (CD24 molecule)
- CDC20 (cell division cycle 20)
- CDK1 (cyclin dependent kinase 1)
- CEMIP (cell migration inducing hyaluronidase 1)
- CEMIP2 (cell migration inducing hyaluronidase 2)
- CENPN (centromere protein N)
- CHORDC1 (cysteine and histidine rich domain containing 1)
- COL4A2 (collagen type IV alpha 2 chain)
- COTL1 (coactosin like F-actin binding protein 1)
- CST7 (cystatin F)
- CYP1B1 (cytochrome P450 family 1 subfamily B member 1)
- DBF4 (DBF4-CDC7 kinase regulatory subunit)
- DKC1 (dyskerin pseudouridine synthase 1)
- DTL (denticleless E3 ubiquitin protein ligase adapter)
- DUSP4 (dual specificity phosphatase 4)
- DUSP6 (dual specificity phosphatase 6)
- EIF1AX (eukaryotic translation initiation factor 1A X-linked)
- EIF4EBP1 (eukaryotic translation initiation factor 4E binding protein 1)
- EIF4G1 (eukaryotic translation initiation factor 4 gamma 1)
- ENPP2 (ectonucleotide pyrophosphatase/phosphodiesterase 2)
- EPAS1 (endothelial PAS domain protein 1)
- EZH2 (enhancer of zeste 2 polycomb repressive complex 2 subunit)
- FABP5 (fatty acid binding protein 5)
- FBP1 (fructose-bisphosphatase 1)
- FGFR1 (fibroblast growth factor receptor 1)
- FKBP11 (FKBP prolyl isomerase 11)
- FOSL1 (FOS like 1, AP-1 transcription factor subunit)
- FSCN1 (fascin actin-bundling protein 1)
- GCH1 (GTP cyclohydrolase 1)
- GEM (GTP binding protein overexpressed in skeletal muscle)
- GINS2 (GINS complex subunit 2)
- GLS (glutaminase)
- GNG11 (G protein subunit gamma 11)
- GRWD1 (glutamate rich WD repeat containing 1)
- GTPBP4 (GTP binding protein 4)
- HES1 (hes family bHLH transcription factor 1)
- HMGA2 (high mobility group AT-hook 2)
- HOPX (HOP homeobox)
- HSP90AA1 (heat shock protein 90 alpha family class A member 1)
- HSPA8 (heat shock protein family A (Hsp70) member 8)
- HSPH1 (heat shock protein family H (Hsp110) member 1)
- IER3 (immediate early response 3)
- IGFBP4 (insulin like growth factor binding protein 4)
- IGFBP7 (insulin like growth factor binding protein 7)
- IGHM (immunoglobulin heavy constant mu)
- IGL (immunoglobulin lambda locus)
- ITGB5 (integrin subunit beta 5)
- JCHAIN (joining chain of multimeric IgA and IgM)
- KIF14 (kinesin family member 14)
- KIT (KIT proto-oncogene, receptor tyrosine kinase)
- KPNA2 (karyopherin subunit alpha 2)
- MAD2L1 (mitotic arrest deficient 2 like 1)
- MCM3 (minichromosome maintenance complex component 3)
- MCM6 (minichromosome maintenance complex component 6)
- MELK (maternal embryonic leucine zipper kinase)
- MGLL (monoglyceride lipase)
- MICAL2 (microtubule associated monooxygenase, calponin and LIM domain containing 2)
- MICB (MHC class I polypeptide-related sequence B)
- MTCL1 (microtubule crosslinking factor 1)
- MTHFD2 (methylenetetrahydrofolate dehydrogenase (NADP+ dependent) 2, methenyltetrahydrofolate cyclohydrolase)
- MYBPC1 (myosin binding protein C1)
- NETO2 (neuropilin and tolloid like 2)
- NFIB (nuclear factor I B)
- NOLC1 (nucleolar and coiled-body phosphoprotein 1)
- NT5E (5'-nucleotidase ecto)
- P2RX5 (purinergic receptor P2X 5)
- PAICS (phosphoribosylaminoimidazole carboxylase and phosphoribosylaminoimidazolesuccinocarboxamide synthase)
- PAX5 (paired box 5)
- PBK (PDZ binding kinase)
- PCLAF (PCNA clamp associated factor)
- PCNA (proliferating cell nuclear antigen)
- PHLDA2 (pleckstrin homology like domain family A member 2)
- PLAUR (plasminogen activator, urokinase receptor)
- PLK1 (polo like kinase 1)
- PNP (purine nucleoside phosphorylase)
- POLE2 (DNA polymerase epsilon 2, accessory subunit)
- PPARG (peroxisome proliferator activated receptor gamma)
- PPAT (phosphoribosyl pyrophosphate amidotransferase)
- PRPF4 (pre-mRNA splicing tri-snRNP complex factor PRPF4)
- RAN (RAN, member RAS oncogene family)
- RBPMS (RNA binding protein, mRNA processing factor)
- RCC1 (regulator of chromosome condensation 1)
- RRM2 (ribonucleotide reductase regulatory subunit M2)
- S100A9 (S100 calcium binding protein A9)
- SERBP1 (SERPINE1 mRNA binding protein 1)
- SLC20A1 (solute carrier family 20 member 1)
- SLC39A8 (solute carrier family 39 member 8)
- SLC5A3 (solute carrier family 5 member 3)
- SLCO4A1 (solute carrier organic anion transporter family member 4A1)
- SMCO4 (single-pass membrane protein with coiled-coil domains 4)
- SNRPA1 (small nuclear ribonucleoprotein polypeptide A')
- SNRPB (small nuclear ribonucleoprotein polypeptides B and B1)
- SNX7 (sorting nexin 7)
- SORL1 (sortilin related receptor 1)
- SPRY2 (sprouty RTK signaling antagonist 2)
- STK17A (serine/threonine kinase 17a)
- SYNCRIP (synaptotagmin binding cytoplasmic RNA interacting protein)
- TACC1 (transforming acidic coiled-coil containing protein 1)
- TAF1D (TATA-box binding protein associated factor, RNA polymerase I subunit D)
- TARP (TCR gamma alternate reading frame protein)
- TCL1A (TCL1 family AKT coactivator A)
- TFF3 (trefoil factor 3)
- TLR4 (toll like receptor 4)
- TM4SF1 (transmembrane 4 L six family member 1)
- TMEM97 (transmembrane protein 97)
- TMPO (thymopoietin)
- TOP2A (DNA topoisomerase II alpha)
- TPM4 (tropomyosin 4)
- TUBA4A (tubulin alpha 4a)
- TUBG1 (tubulin gamma 1)
- TXN (thioredoxin)
- TYMS (thymidylate synthetase)
- UBE2C (ubiquitin conjugating enzyme E2 C)
- UPP1 (uridine phosphorylase 1)
- YKT6 (YKT6 vesicular SNARE protein)
